# T0901317 Tumor-HT-29 48hrs GSE77039

Organism: Homo sapiens
Source: Enrichr library RNA-Seq Disease Gene and Drug Signatures from GEO
Set type: genes differentially expressed between conditions of a GEO RNA-seq study
Resource: http://www.ncbi.nlm.nih.gov/geo/

Up-regulated or higher (498):
ABCC3, ABCF2, ABTB2, AC138969, ACSL5, ACTG1, ACTN4, ADAP1, ADRM1, AEN, AGO2, AGPAT2, AGRN, AHNAK, AJUBA, AKNA, AKR1B10, AKT1S1, ALDOA, AMIGO2, AMOTL2, ANKRD11, ANXA1, ANXA11, AP1B1,
AP3D1, AQP3, AREG, ARHGAP23, ARHGAP26, ARHGAP27, ARHGAP29, ARHGAP32, ARHGEF2, ARID1A, ARVCF, ASNS, ATAD3A, ATF3, ATN1, ATXN2L, AXIN1, B4GALT1, BAG6, BAIAP2L1, BCAR1, BCL3, BCL9L, BHLHE41, BLTP3A,
BOP1, BRD2, BRD4, C15orf40, C19orf48P, C6orf132, CAPN15, CAPRIN1, CARS1, CAVIN1, CBX4, CCT5, CD55, CDC42BPB, CDC42EP1, CDC42EP4, CDHR5, CDV3, CEBPB, CEBPG, CELF1, CEP170B, CHAC1, CHERP, CIC,
CLIC4, CLUH, CNBP, CNOT1, CNOT12, CNOT3, COTL1, CREBBP, CSE1L, CSNK1D, CTNNA1, CYP3A5, DCBLD2, DDIT4, DDX21, DDX56, DEDD2, DGKZ, DHX34, DKC1, DNAJA3, DNM2, DOT1L, DTX4, DUSP1,
DUSP8, DVL1, EDC4, EFHD2, EFNB1, EFNB2, EGR1, EIF1, EIF2S2, EIF3C, EIF3J, EIF4A1, EIF4G1, EIF4G2, EIF5A, EIF6, ELF4, ELOVL1, ENO1, EPB41L1, EPHA2, EPHB4, EPN1, EPPK1, EPRS1,
EPS8L1, ERBIN, EREG, ERF, ERRFI1, ETF1, EWSR1, EZR, FBRS, FBRSL1, FER1L4, FGFRL1, FHL2, FLNA, FLNB, FOS, FOSL1, FOSL2, FOXK1, FOXO3, FOXP4, FOXQ1, FURIN, FUS, GARS1,
GATAD2A, GCLC, GCN1, GDF15, GFPT1, GMEB2, GPC1, GPI, GPRC5A, GPT2, GRK2, GSE1, GSPT1, GTF2IRD1, GTPBP2, H1-0, HAPSTR1, HBEGF, HCFC1, HECTD1, HGS, HK2, HMGA1, HNRNPL, HNRNPU,
HPCAL1, HSF1, HSP90AA1, HSPA9, HSPD1, HSPG2, HUWE1, IARS1, ID1, IER2, IER3, IFFO2, IFRD1, ILF3, IMPDH1, INO80, INTS1, INTS11, IRAK1, IRF2BP1, IRS1, IRS2, ITGA3, ITGA6, ITGB4,
ITPK1, JAG1, JUN, JUNB, JUND, JUP, KATNB1, KDM6B, KHSRP, KLF10, KLF4, KLF5, KLF6, KLK6, KMT2B, KMT2D, KPNA4, KPNB1, KRT18, KRT20, KRT8, KRT80, LAD1, LAMA3, LAMB3,
LARP1, LCN2, LDLR, LENG8, LIPE, LMNA, LMTK1, LONP1, LRATD2, LRRFIP1, LSR, LTBP3, MAFF, MAFK, MAL2, MAP1LC3B, MAP1S, MAP2K3, MAP3K11, MARS1, MAT2A, MAZ, MCL1, MED15, MEPCE,
MET, MEX3D, MFN2, MFSD12, MGAT4B, MICALL1, MIDN, MISP, MKNK2, MLLT1, MLLT6, MPRIP, MT-CYB, MT-ND1, MTHFD2, MTSS2, MUC5AC, MUS81, MYBBP1A, MYBL2, MYC, MYH14, MYH9, MYRF, NAT10,
NCLN, NCOR2, NECTIN2, NFE2L2, NHERF1, NHSL3, NIBAN2, NOC2L, NOLC1, NOP2, NPC1, NPIPA1, NPIPB5, NTSR1, NUCLEOLIN, ODC1, OGT, PAK4, PCK2, PCNX3, PDCD11, PFKP, PFN1, PGAP6, PHC2,
PHLDA1, PHLDA2, PHRF1, PIEZO1, PIM3, PKD1, PKD1P1, PKD1P6, PKP3, PLCD3, PLIN2, PLIN4, PLXNB2, PMEPA1, PNPLA2, POLR1A, PPARD, PPL, PPP1R12C, PPP1R15A, PPP1R15B, PPP6R1, PPRC1, PRELID3B, PROSER1,
PROSER2, PRRC2A, PRRC2C, PSAT1, PSMD8, PTBP1, PTP4A1, PTPRH, PVR, PYCR1, PYGB, RAD23B, RAI1, RARA, RARG, RASSF7, RBCK1, RBM10, RBM47, RDH10, RELA, REPIN1, RHOB, RHOF, RHOT2,
RNF40, RNF43, RNF44, ROCK2, RP11-1212A22, RP11-192H23, RP11-958N24, RPS6KA4, RRP12, RUVBL2, SACK1H, SAPCD2, SARS1, SBF1, SBNO2, SCAF1, SCRIB, SEC16A, SEMA3B, SEMA4B, SEMA7A, SESN2, SF1, SFN, SFPQ,
SGTA, SH3BP1, SH3BP2, SH3TC1, SHC1, SHH, SHMT2, SIAH2, SLC10A3, SLC16A5, SLC1A5, SLC2A1, SLC2A4RG, SLC38A1, SLC38A2, SLC38A4, SLC38A9, SLC3A2, SLC4A2, SLC52A2, SLC6A8, SLC6A9, SLC7A1, SLC7A11, SLC7A5,
SMAD3, SMG5, SMOX, SNRNP70, SNTB1, SOCS7, SPEN, SPIRE2, SPRED1, SPTBN1, SQSTM1, SRC, SRCAP, SRF, SRM, SRRM2, SRXN1, SSRP1, ST3GAL1, STIP1, STK10, STK40, STRN4, SUPT5H, SUPT6H,
SYMPK, TAF15, TAGLN2, TARS1, TASOR2, TCF3, TCOF1, TES, TFE3, THBS1, TIMM44, TINAGL1, TJP1, TJP2, TLE1, TMEM184A, TMEM259, TNFRSF12A, TNFRSF21, TNK2, TNRC18, TOMM40, TOP1, TOR4A, TRAF4,
TRAP1, TRIB1, TRIB3, TRIM25, TRIM28, TRIM31, TRIM8, TRNP1, TSC22D1, TSC22D2, TXNIP, TXNRD1, U2AF2, UBE2S, UBR4, UNC13D, USP36, VARS1, VASP, VEGFA, VPS37B, WAC, WARS1, WASF2, WDR90,
WIZ, XPO6, XPOT, YARS1, YBX1, YBX3, ZBTB7A, ZBTB7B, ZFAND5, ZFP36, ZFP36L2, ZMIZ2, ZNF207, ZNF282, ZNF316, ZNF592, ZNF598, ZNF609, ZNF628, ZNF703, ZNF777, ZNF787, ZYX

Down-regulated or lower (497):
TRIM29, ATP6AP1, RPS12, ADD3, PRXL2B, TARDBP, TPRG1L, ACSS2, MTRNR2L8, SERINC3, SLC44A1, DAG1, SLC25A1, PDIA6, HERC2P2, ARHGDIA, AOC1, LRP8, SLC25A3, GLUL, OAS3, EML4, TRAM1, RPS18, PAM,
ECT2, DEGS2, NYNRIN, RPL5, AKAP9, DAZAP2, SDC1, MT-ATP6, ABCA2, CREB3L1, CRACR2B, TLE5, RPL21, PTMA, C6orf62, RPL23, RPL6, APLP2, CARHSP1, INPPL1, SNCG, IVNS1ABP, MYL12A, LIG1, ADAM9,
TAPBP, TM7SF2, TNS2, PIK3R1, CAPN1, EHF, RPL28, SLC25A5, CLEC3A, PDIA4, MBTPS1, SLC35B2, TMEM123, B2M, ABCC4, NONO, ALDH3B1, TOP2A, RPL30, PRICKLE4, SULF2, RPL23A, CORO2A, RAP1GAP, RTL10,
TPM3, IGF2, UBE4B, MYO1C, ITM2B, TNS3, ALDH1A1, COMT, AL513122, CFL1, MAGED1, FASN, SF3B1, LRBA, CST3, SLC44A2, VSIG10L, SLITRK6, MCF2L, RAD21, ERGIC3, RPL27A, NUMA1, THEM6, DBNL,
RPSA, BLTP2, NQO1, TNS4, HMGCS1, OSBP, KIAA0319L, TM7SF3, TPCN1, SYNGR2, RRM1, ANO1, PLD1, HDAC1, DCAF7, SLC40A1, RPS11, ACACA, EIF3F, RPL13A, RPS23, KDELR1, RPS20, GSN, S100A4,
MXD4, CAPNS1, RNASET2, HMGCR, FTH1, BMP4, GTF2I, TGM2, MUC20, HMGN2, RPL31, BCAS1, PCYOX1, ENC1, GCNT3, ATP1B1, NIPSNAP1, NOL4L, ACSL1, CALU, RPL13, P4HB, LSS, APP, MT-ND5,
SORT1, FAM111A, ADD1, TMED9, GRAMD1B, RPS17, VOPP1, ADGRG1, MLEC, TMBIM6, TM9SF3, SLC39A7, TSPAN8, TIMP2, DSTN, LDHB, CFTR, PTOV1, SLC39A1, RPS2, ICMT, FERMT1, MVD, CD82, LPCAT2,
TP53I11, PAPSS2, SERPINA1, EEF1A1, LPCAT3, MUC13, HNRNPA1, GNAI2, SYPL1, PDXK, RPLP2, RPS8, TSPAN1, PRKCSH, MT-ND6, LAMA5, PRRC1, BSG, GASK1B, SLC1A1, WASHC5, ARPC5, GNS, PCYT2, GABRP,
VIL1, EIF3E, RPS4X, CDCA7, TPI1, EEF1G, DENND11, SLC35E2B, TMC4, RPS10, MEGF8, SIDT2, H3-3A, EHMT2, CYB561, DAB2IP, CTTN, IL13RA1, RPS27A, IDH2, JADE2, TMSB10, RPL4, MAGED2, ASPH,
RPLP0, PLCG1, HOXB6, PSAP, SEC61A1, MARCKSL1, ERMP1, AGR2, CD44, LPCAT4, HSPA8, SKP2, ARHGEF16, CD164, SF3A3, DHCR24, PPIA, TFDP1, HMGB1, ERGIC1, CALM1, SREBF1, MBOAT7, RPL41, GNB1,
TSPAN3, RPL11, G6PD, RHOA, IDH1, HID1, EIF2A, MT-ND4, CCNG1, LY75, MT-CO3, SQLE, CORO1B, VCP, ACSL3, KDELR2, ETS2, RBBP4, NT5E, LY6E, TM9SF2, CD276, CRABP2, ANXA4, RTN3,
RPL10, LPCAT1, SLC44A4, CD46, CBX5, RPN2, RPLP1, SNX33, CDK5RAP3, CALCOCO1, RPS24, CTSD, TPP1, TM4SF4, MICALL2, TCAF1, FDPS, PROM1, FKBP9, RP11-572P18, HES6, CANT1, CLSTN1, STAT6, MGAT5,
PARP1, HLA-C, CLTC, RPL9P8, TUBB, PLK2, SPINT2, DHCR7, TMED2, RHPN1, UBC, ITM2C, RAB11A, GNAS, INSIG1, ACSL4, IPO7, GAPDH, MT-CO1, AP000769, BCAM, CAMK2G, IQGAP2, SEMA4G, BCAP31,
STMN1, MYORG, CANX, YWHAB, RPL15, TNFRSF14, COPA, NUDC, RPS6, CLDN3, ATP6V1A, TBCD, AC010970, HSP90B1, MTRNR2L6, CD63, RPL7A, IQGAP1, RACK1, ACTB, CYTH2, TUBA1B, EMP2, SEL1L3, PIP4K2B,
LYZ, IGFBP4, ATP2A3, PERP, PTK7, MOB1A, GOLGB1, CTSA, ABCD1, TMEM63A, SCARB2, ADAM10, DDR1, CAPZB, ZKSCAN1, S100A10, LGR4, RNPEP, MYOM3, MYO1D, NUCB1, KCTD3, ANXA13, SP6, MACF1,
FGF19, RPL19, PLCB3, YWHAZ, SFXN3, ANO9, CD24, LYPLA2, QARS, EIF2AK1, UTRN, ARAP1, SLC12A2, ERBB3, ABCG1, TTC3, RAB5B, GSTK1, S100A6, SORL1, PBXIP1, MTRNR2L12, RBBP7, SREBF2, SNX8,
ATRX, HDLBP, TCIRG1, COPG1, MFSD6, GSTP1, STXBP1, PARP14, TRIM2, GRN, EME2, CALM3, ABHD2, ONECUT2, CALR, ST14, DOK4, RP11-325O24, NPEPPS, PABPC1, CAPN5, GLG1, ATP1A1, FKBP8, NBEAL2,
NADSYN1, RPN1, TPT1, CTDSPL, EIF4B, MVP, RNF213, CAP1, FLOT2, ERBB2, PROM2, SERPINB1, ZMYM3, ACLY, NPDC1, STT3A, LGALS3BP, PDIA3, ATP2A2, SCNN1A, IDI1, TTYH3, QSOX1, AKR1C3, PLXNB3,
CTNND1, NUDT4, COPB2, HOXA13, MYL6, VWA1, EI24, LZTS2, PIDD1, PGGHG, PTK2, SPINT1, PXN, STARD10, SURF4, GANAB, WDR6, CCNL2, RPS3A, MMP15, HSPA1B, CDC50A, RPL18, PTPRF, RPS3,
NUCKS1, SF3B3, LAMP1, NAP1L1, RPL3, RPS25, GATA2, CCNI, MT-CO2, PGD, RPL7, FARP1, SND1, OAZ1, NSUN5P1, EIF3H, CLPTM1L, MTRNR2L1, CDCA7L, VAT1, AP2B1, SDHA

Study: GSE77039
